Organism: Homo sapiens
Source: Harmonizome dataset Tahoe Therapeutics Tahoe 100M Perturbation Atlas
Set type: drug perturbation
Association: gene-drug perturbation associations by differential expression of gene following drug perturbation
Measurement: gene expression by RNA-seq

Increased expression (100):
AKAP12, ITPR2, ERO1A, SCD, HLA-B, AFF3, SLC2A3, HSP90AA1, IFI6, GBE1, HSP90AB1, ERRFI1, RPS3, MDGA2, PRELID2, KCNMA1, ENO1, TANC2, RPL37, TPT1, YBX3, MTHFD1L, RPL11, TRIM9, KTN1,
PPFIBP1, MT2A, PLOD2, HSP90B1, BNIP3L, SET, RPL37A, DSPP, FAM13A, MACF1, HYOU1, ANGPTL4, FNDC3B, GOLGB1, ATXN1, P4HA1, CHIC2, RPS8, RPS12, B2M, PDIA3, LRRFIP1, APLP2, MYL6, RPL7A,
MCL1, UACA, PRKCE, NDRG1, DHRS7, IGFBP3, MAGI2, SOS2, FOS, RPS17, RPL9, USP47, RPL27, NAP1L1, MSN, CACNA2D1, ASPH, RIMS2, RPL26, DIAPH2, EIF2AK2, MXI1, CALM1, ARFGEF3, ANXA1,
RPL7, GYS1, PRH1, PITPNC1, TGFBR1, H2AC6, RPS6, RYR3, FMN1, NGLY1, MANBA, BZW1, MBD5, RPL10A, HLA-E, POFUT4, MTERF1, FMNL2, TRA2A, GPC6, HLA-A, OPTN, UCHL1, FN1, DPYSL2

Decreased expression (100):
TXNRD1, GAPDH, TFPI2, HERC4, POLR2A, PABPC1, HNRNPA2B1, EGR1, MKI67, ZFAND3, SMURF2, RAD51B, SRGAP1, PPP6R3, GRAMD1B, SLC38A2, CSDE1, TMSB10, LRPPRC, VCL, IGF1R, FBXO11, TRIO, KPNA4, MARCHF4,
PRKDC, RBM39, NFE2L2, TOP2A, AHNAK, SEMA3C, NUFIP2, SMAD3, DDX5, RAB7A, PUM2, CAPZA1, SYNE2, PTMA, STAT1, EML4, PHIP, YWHAZ, RPL23, SPRED2, ACTR2, EXOC4, SMC4, KPNB1, CSE1L,
ITGB1, MED13L, CAMKMT, XPO1, NCOR1, NABP1, RRM2, ELL2, H1-0, GATAD2B, KIAA1328, BICD1, RASAL2, TEAD1, SPAG9, CLTC, SIPA1L1, ZBTB35, CTTNBP2NL, MORF4L2, KLF7, ATP5F1B, PHLDA1, FUS, MAP3K14,
ADGRG6, CDK17, ARID2, RTN4, DIAPH3, CLIP1, TNPO3, KLF6, PNPT1, DOCK3, TAF15, TAOK1, ZFR, PAFAH1B1, KCMF1, HP1BP3, NCAPD2, CMSS1, WDR70, IGF2BP3, ATF6, SFPQ, ZNFX1, WASF2, SMCHD1

Set: Triclosan_NCI-H23
Triclosan perturbation in NCI-H23 cell line (Tahoe Therapeutics)
